Organism: Homo sapiens
Source: Enrichr library LINCS L1000 Chem Pert
Set type: genes differentially expressed after treatment with a drug or compound
Resource: https://clue.io/

Up-regulated or higher (123):
- PVALB (parvalbumin)
- HEXB (hexosaminidase subunit beta)
- ENPP1 (ectonucleotide pyrophosphatase/phosphodiesterase 1)
- LAMB4 (laminin subunit beta 4)
- CCKBR (cholecystokinin B receptor)
- CPNE6 (copine 6)
- CCDC59 (coiled-coil domain containing 59)
- NR4A3 (nuclear receptor subfamily 4 group A member 3)
- ARID5B (AT-rich interaction domain 5B)
- TG (thyroglobulin)
- ATOSB (atos homolog B)
- FASTKD5 (FASTK mitochondrial RNA regulator 5)
- CLEC10A (C-type lectin domain containing 10A)
- ZNF329 (zinc finger protein 329)
- HLTF (helicase like transcription factor)
- NR2E3 (nuclear receptor subfamily 2 group E member 3)
- DHRS12 (dehydrogenase/reductase 12)
- ITGB4 (integrin subunit beta 4)
- ARHGAP33 (Rho GTPase activating protein 33)
- SMNDC1 (survival motor neuron domain containing 1)
- EGFR (epidermal growth factor receptor)
- SUV39H1 (SUV39H1 histone lysine methyltransferase)
- GNL3L (G protein nucleolar 3 like)
- CLU (clusterin)
- AURKA (aurora kinase A)
- ADAMTS7 (ADAM metallopeptidase with thrombospondin type 1 motif 7)
- PVR (PVR cell adhesion molecule)
- CEP68 (centrosomal protein 68)
- CCL18 (C-C motif chemokine ligand 18)
- ARHGAP35 (Rho GTPase activating protein 35)
- HSPH1 (heat shock protein family H (Hsp110) member 1)
- SPAG7 (sperm associated antigen 7)
- ZNF83 (zinc finger protein 83)
- ERG (ETS transcription factor ERG)
- EHD2 (EH domain containing 2)
- ITSN1 (intersectin 1)
- CCHCR1 (coiled-coil alpha-helical rod protein 1)
- PSMG1 (proteasome assembly chaperone 1)
- SYTL2 (synaptotagmin like 2)
- ULK2 (unc-51 like autophagy activating kinase 2)
- C11orf71 (chromosome 11 open reading frame 71)
- OPRM1 (opioid receptor mu 1)
- MPP3 (MAGUK p55 scaffold protein 3)
- CNOT1 (CCR4-NOT transcription complex subunit 1)
- TM4SF1 (transmembrane 4 L six family member 1)
- RPAIN (RPA interacting protein)
- HUNK (hormonally up-regulated Neu-associated kinase)
- ITPK1 (inositol-tetrakisphosphate 1-kinase)
- ITCH (itchy E3 ubiquitin protein ligase)
- ZNF91 (zinc finger protein 91)
- PRCP (prolylcarboxypeptidase)
- GCFC2 (GC-rich sequence DNA-binding factor 2)
- NR4A2 (nuclear receptor subfamily 4 group A member 2)
- LHCGR (luteinizing hormone/choriogonadotropin receptor)
- GTF2E2 (general transcription factor IIE subunit 2)
- KIF18B (kinesin family member 18B)
- CCNA2 (cyclin A2)
- IDUA (alpha-L-iduronidase)
- IFI44L (interferon induced protein 44 like)
- CDC14B (cell division cycle 14B)
- PTMA (prothymosin alpha)
- CAPN9 (calpain 9)
- RREB1 (ras responsive element binding protein 1)
- NR0B1 (nuclear receptor subfamily 0 group B member 1)
- SLC26A1 (solute carrier family 26 member 1)
- CNPPD1 (cyclin Pas1/PHO80 domain containing 1)
- KCNK7 (potassium two pore domain channel subfamily K member 7)
- NABP1 (nucleic acid binding protein 1)
- ARMC6 (armadillo repeat containing 6)
- IL16 (interleukin 16)
- HUS1 (HUS1 checkpoint clamp component)
- ZNF821 (zinc finger protein 821)
- NOP14-AS1 (NOP14 antisense RNA 1)
- IL1R1 (interleukin 1 receptor type 1)
- ASB4 (ankyrin repeat and SOCS box containing 4)
- DLEC1 (DLEC1 cilia and flagella associated protein)
- EN1 (engrailed homeobox 1)
- CPOX (coproporphyrinogen oxidase)
- ITGA2B (integrin subunit alpha 2b)
- ENSA (endosulfine alpha)
- NPRL3 (NPR3 like, GATOR1 complex subunit)
- IGFBP1 (insulin like growth factor binding protein 1)
- ITGA8 (integrin subunit alpha 8)
- NPR2 (natriuretic peptide receptor 2)
- CD180 (CD180 molecule)
- UBE2C (ubiquitin conjugating enzyme E2 C)
- HSPA13 (heat shock protein family A (Hsp70) member 13)
- OR10J1 (olfactory receptor family 10 subfamily J member 1)
- SHTN1 (shootin 1)
- HLF (HLF transcription factor, PAR bZIP family member)
- FN1 (fibronectin 1)
- KCNAB1 (potassium voltage-gated channel subfamily A regulatory beta subunit 1)
- TBC1D1 (TBC1 domain family member 1)
- DHX9 (DExH-box helicase 9)
- MLN (motilin)
- MIA2 (MIA SH3 domain ER export factor 2)
- NR0B2 (nuclear receptor subfamily 0 group B member 2)
- APOA1 (apolipoprotein A1)
- ZNF148 (zinc finger protein 148)
- LARP1 (La ribonucleoprotein 1, translational regulator)
- DLGAP4 (DLG associated protein 4)
- TMT1A (thiol methyltransferase 1A)
- HLA-DRA (major histocompatibility complex, class II, DR alpha)
- BMP3 (bone morphogenetic protein 3)
- MAPKBP1 (mitogen-activated protein kinase binding protein 1)
- GLP2R (glucagon like peptide 2 receptor)
- RASA1 (RAS p21 protein activator 1)
- CALU (calumenin)
- RENBP (renin binding protein)
- NEU2 (neuraminidase 2)
- DNAH6 (dynein axonemal heavy chain 6)
- SYNRG (synergin gamma)
- TNK2 (tyrosine kinase non receptor 2)
- KRT4 (keratin 4)
- ATP8B2 (ATPase phospholipid transporting 8B2)
- DYNC1LI2 (dynein cytoplasmic 1 light intermediate chain 2)
- CNOT8 (CCR4-NOT transcription complex subunit 8)
- CEP76 (centrosomal protein 76)
- DRD1 (dopamine receptor D1)
- KIF1B (kinesin family member 1B)
- IL12A (interleukin 12A)
- MAP2K7 (mitogen-activated protein kinase kinase 7)
- PAGR1 (PAXIP1 associated glutamate rich protein 1)

Down-regulated or lower (67):
CROCCP2, RUVBL1, CREB1, CDC45, PHKG2, DLG5, RHOV, H3C8, ELAVL1, DDX28, CRY2, HIVEP2, ERAP1, ACOX1, ARF1, CA14, ZYX, CLXN, DCTD, FBXO9, NR1I2, FAT1, NUP93, FKBP4, COG7,
DCT, IL1B, GAD1, ZSCAN12, HFE, IL4R, TSPAN3, GATA3, BAD, JADE2, GRIN1, EGFR, COQ8A, SGCB, CDH6, CTSE, ETFB, FAM13A, FOXG1, FKBPL, DHRS9, NPRL2, ATG12, DDX3X, NRAS,
INPP5D, CMKLR1, RITA1, MSH6, BABAM2, APPBP2, ARHGAP25, FAR2, TBC1D31, FERMT2, CASP3, ASPH, CSNK1A1, TFDP1, LAGE3, SCP2, PPP1R17

Gene set: CPC008 A375 6H-ncgc00241077-01-10.0
